Organism: Homo sapiens
Source: Harmonizome dataset Carcinogenome Chemical Perturbation Carcinogenicity Signatures
Set type: small molecule perturbation
Association: gene-small molecule perturbation associations by differential expression of gene following small molecule perturbation
Measurement: gene expression by L1000 assay

Increased expression (1000):
CXCL2, NUCB2, GFPT1, AARS1, DDX10, GLRX, GOLT1B, MTHFD2, TXNRD1, RAP1GAP, HMOX1, CCNA1, FOXO4, LOC128125814, FKBP14, WIPI1, SQSTM1, CARS1, ABHD4, SLC1A4, WIF1, WFS1, RPN1, SLC7A11, CTSL,
DNAJB9, PYCR1, SLC3A2, UGDH, TM9SF2, RELB, SLC25A14, PHGDH, ARHGEF2, P4HA2, EDEM1, GRB10, LIN37, CALU, FAM114A1, HYOU1, CXCL3, CEBPG, FYN, LARP6, TM9SF3, TMEM59, COPG1, ATF4, CDPF1,
DNAJC3, ARMCX3, FICD, ATG101, HERPUD1, UFM1, ARCN1, GARS1, NDEL1, EIF2AK3, EPHX1, STX4, STX1A, TERF2IP, ATF3, PNKP, VSIG2, SEC24A, DYRK3, SLC35B1, CHIC2, STXBP2, OSGIN1, DENND2D, GOLGB1,
TRAK2, TNIP1, TBPL1, GORASP2, MAP1LC3B, MAP1B, VPS11, IGF2R, DYNC1LI2, PHF1, IFT20, GID4, KDM5A, SUPT5H, RNF103, SERTAD3, IER3, PHKA1, USO1, DDX42, PDXDC1, HDLBP, RAP2A, CIRSR, CCPG1,
DDX43, DNAJB2, KCTD5, KCMF1, SARS1, MARS1, CSGALNACT2, NFE2L1, STT3A, GABARAPL1, TIMP2, SNX6, P3H1, MLPH, SLC50A1, MANF, SUCO, FKBP11, CANT1, HSPA13, PLPP3, PSAT1, ZC3H12A, RAB13, PIGV,
SLC2A10, INPP1, CABYR, GCC2, ATF6, NUP58, RABAC1, NNMT, SLC1A5, PHF21A, GCC1, VAT1, MCOLN1, LOC114841035, TSPYL2, ABCB6, LOC127933115, KEAP1, XPOT, COPB1, ACVR1, LRP10, TXLNA, GOLGA3, OS9,
ATG13, IFRD1, PPARG, TIPARP, C6orf89, CERK, RRAGC, TRIB3, SEC31A, SHMT2, PMAIP1, SARAF, NUPR1, ABCC2, WBP1L, PCK2, SLC33A1, ATG2A, SEC62, KIF3B, MYO5A, SIL1, TTC17, MAFG, GMPPA,
RNF187, TMEM214, TMUB2, IFT88, TAX1BP1, CASK, RNF113A, SERINC3, NMRK1, NANS, GTPBP2, TRIP12, UBE2Q1, BRAF, PYGB, ARFGAP3, TBC1D15, SLC31A1, PLPP2, CYP4F11, POLD4, IL6, ARF4, TRIM16, YPEL5,
KHDC4, MED8, ATOSB, PTGS2, CHAC1, TSC1, RMC1, TES, CCL20, TBC1D8B, PNPLA2, P4HB, TXNDC15, APH1B, SEC24D, C2CD2L, YARS1, WHRN, MALT1, ZBTB22, CYP11B2, ID2, SLC17A5, PRKRIP1, ALAS1,
PECR, GAREM1, BAMBI, WDR19, PGPEP1, EMC3, BBX, CDC34, BLVRB, MTCH1, ATG9A, DNAH7, NR0B1, STC2, PLAUR, ISG20, CALCOCO1, KLHDC2, ACTMAP, SLC38A12, OSBP, GATA3, AGPAT4, NSD1, INHBE,
GNL2, UBXN6, ADGRD2, SLC67A1, HSPA5, ODR4, NPC1, DERL2, PPP1R15A, WHR1, HIPK1, PIM2, B4GALT3, MAGED2, FOXJ2, ASNS, YBX2, H2AC19, KIFC3, PPP2R5B, RRBP1, PARP6, STXBP1, PIP5K1C, YIPF3,
RAD17, TFE3, ZNF222, CLTCL1, HCFC2, DNAJC1, ITM2C, RETN, PPIB, KIAA0513, OLAH, SLC38A2, BBC3, STX5, BANP, SRP19, TRIM8, OPTN, GOLGA4, KIF13B, SSR4, ABCG1, BAG6, MBD1, KLF4,
AKR1C1, SLC30A1, NRDC, PJA2, BRINP2, P2RX4, LPAR4, HMGCL, EXOC3, STAG3, EIF4EBP1, BSDC1, MBD5, RABGEF1, PGM3, MKRN1, DMTN, RNMT, ALG9, ADGRE5, DDRGK1, MAP2K5, FOS, LPIN2, RNF24,
H1-0, TUFT1, SEL1L, STAT3, SEC23B, SERP1, WIPI2, SLC38A1, ARMCX6, SRPRA, WARS1, PITPNC1, NFKBIB, BIRC3, RIOK2, SPSB3, BCORL1, RRAS, ZRSR2, S100P, SMG8, RB1CC1, RALA, ZNF354A, CATSPERH,
CYB5R2, NRBF2, RCE1, MOGAT1, ANKRA2, BNIP1, PRKRA, UBQLN2, UBE2L6, TRAM1, CREM, FBXW4, PLD3, RND1, IST1, IRF7, IGFBP4, DYNC1H1, CREB3L4, TCF7, PINK1, METTL22, COL1A1, DDX25, SEC16A,
RDH5, RGPD8, GTF2IRD1, CEP112, SLC39A7, KDELR3, CLK3, IL11, EFHC1, PLEKHF1, ZW10, CUEDC1, SIRT2, CXCL1, KLHL21, YJU2B, CDK2AP2, SYNE3, IRGQ, TMEM39A, PLAAT3, TMCC2, MARF1, HYI, ADAM2,
LCN2, TARS1, HDAC5, PAF1, CD55, MMP1, AKIRIN1, PLEKHM2, SDC2, TUT7, PLVAP, COPZ2, ISCU, AVPI1, APOLD1, YIPF2, SYNGR3, MAFF, EEIG1, INTS3, FXR2, INSR, COQ10B, HECTD3, SNTA1,
ZC2HC1C, SLC6A9, KIN, TBL2, UBXN7, ERCC5, TRIM56, HINFP, PRKACG, APPBP2, DUSP8, SEC22B, MAGED1, CYTH2, VSTM4, AFF4, TFF1, CUL7, CCL22, SLC39A8, HSP90B1, MYDGF, TXNDC5, IL1RAPL1, CXCL8,
TAGLN, LMO4, TNFAIP6, DCUN1D2, MMP24-AS1-EDEM2, HBEGF, ANG, CHPF, ETFDH, TVP23B, ARID5A, SLC7A10, DXO, TGIF1, HS1BP3, CEBPD, XIAP, JTB, UBE4A, UBE2H, MMAB, MYLK, AGO3, ABCA5, CTC1,
RWDD2A, ICAM1, KIF16B, PNRC1, SPSB1, AKAP17A, TRADD, DRC9, UNC13A, PXDC1, POLI, ABHD8, GK, SLC44A1, CUL5, RIOK3, DMPK, SYNE2, IGFALS, WDTC1, LIN7A, G0S2, SPTAN1, SPATA2L, CNPY4,
ITPR2, ZMYM2, ERO1B, PTPN4, ANXA10, ZBTB48, ECH1, TRPM4, SIK2, SHISAL1, AP5Z1, SEC13, GNL1, ZPR1, FAM193A, RAB8B, CCDC92, KLHDC4, MTHFD2L, ADGRG2, SKIC2, HSF4, LONRF3, UBR4, SEPHS2,
ATG2B, KDELR2, RBM6, GPX2, EEF1AKMT3, CRELD1, MACO1, KCNJ4, EIF1, CPLX3, SEC61G, MYOG, FNDC3B, CSF2, DCAF8, OSBPL2, DGKE, SHFL, SCAND1, TSSC4, ARMCX2, UGT2B4, DLGAP4, SRP54, SNAPC2,
CAMTA2, NBAS, INKA2, CGRRF1, CELA2B, RGPD1, YIPF6, NARS1, EML2, DIAPH2, PLSCR4, RHOF, SH2D2A, UFSP2, PHYH, STBD1, PPM1E, HIVEP1, CHI3L2, DNAJB14, CHST1, ORAI3, TSKU, GAGE8, ZNF358,
TFF3, ITCH, KIF1A, ACOT13, DNAAF11, SEC24C, ULK1, ABI2, TRPV2, EIF4G3, ATP6V1E1, LMF1, THBS3, SNPH, RUSC2, DERL1, RPN2, TRIM62, STAM2, HAGH, TEAD3, LOC124904395, NTRK2, CXCL5, RBBP6,
CAMLG, ARFIP2, CDC37L1, IDUA, TNN, NAMPT, MGLL, HGSNAT, BPNT1, CCS, AMPD2, NIT1, TBKBP1, PCBP3, HECA, LIMS2, IL3RA, RHOQ, NPPA, MKLN1, USP11, MDM2, TMEM208, NMNAT2, USP9X,
WRN, FOXJ1, GSK3B, TYW1, NEBL, IQSEC2, GABARAP, MCUR1, KLC3, MYF5, BDNF, COX7A1, NELFE, ARFGAP1, GCLM, P4HA1, EFEMP2, FAXDC2, RAPGEF2, DDAH2, AKR1B10, KDM4D, GOLT1A, SPANXB1, FUT1,
SMOX, FDX1, YY1AP1, OSGIN2, DHX32, ARHGAP12, NGF, CD5L, FBXO46, ZFPM1, MZB1, ELAVL3, BRD2, ZCCHC24, MAGEA9B, HAX1, GPRC5C, TNPO1, CDKN2D, HPCAL4, ST3GAL1, EMP3, ANXA5, TRIM37, KCTD13,
NGLY1, SLC39A14, DNAJC10, COPA, PTS, ADIPOR1, RAB3IL1, ITGAV, NPIPB5, DYNLT3, KCNN3, CDC16, ZNF638, CCDC186, FKBP9, KIF21B, ZBBX, MT1M, GBA1, MARK4, RDH16, FNDC4, QPCT, BICRA, DOC2A,
RNASE4, IL23A, BPGM, DNAI7, MSTO1, CES1, CRAT, FAM8A1, DOHH, NOMO3, GLB1L, DMWD, ADRA2C, MAGEB2, LTBR, KLHL24, NCOA6, ANKRD11, SAGE1, MMP7, LOC102724560, KDM4C, OFD1, UGGT2, ADGRG1,
SBNO1, NFKB2, GALK2, YIPF1, SMG5, ENTPD6, SOWAHC, VAMP4, IFI6, ACSS3, SSR2, FBN2, SMIM40, CRY1, ABCC1, FAM174B, ANKRD7, LRRC42, USP36, SUPT3H, LEFTY1, CHRFAM7A, ZDHHC4, DPY19L1, IP6K1,
CDK5RAP3, BUD31, MSX2, SEC61B, PAPPA2, ZNF165, POU2AF1, CCDC28A, TMEM41B, RNF122, CENPT, CREB5, CACFD1, IFT27, NPY1R, CLCN3, SEMA6A, RABEP2, USP47, FOXG1, ITFG1, AHSP, KBTBD2, APOL2, PON1,
TRIM52, CYP27A1, LRP12, MADD, TSPAN13, SLC9A5, IGSF1, GAK, LAPTM4A, MINAR1, USP8, CASP9, NOTCH2NLB, MAGEC1, RNF25, GALNS, EP300, JAM3, RPP38, HTR6, ZNF184, ANKS1A, PLIN2, GDI1, SLC25A20,
DRAP1, ZNF385D, NPY5R, APLP1, SIN3B, AP1G1, H2BC3, NINL, C2CD2, TKTL1, AKR1C4, ZNF446, NGRN, ARL4D, AIFM2, BBOF1, APBA3, PIEZO2, AZGP1, MYO9A, COPB2, H2BC6, NECTIN2, DNAJB4, RAB3A,
GATAD1, PTPRD, BIRC2, GPR107, SERPINB8, PJA1, SHANK1, ERMAP, CDIPT, GNA15, TPP2, CTF1, SPATA7, MAP3K20, RASAL1, CETN1, CDKL3, GOLGA1, TMEM94, SEZ6L2, JHY, CDK5RAP2, PSD3, DNAJC12, ST8SIA1,
CNNM2, ACTC1, FXYD7, BAAT, HECTD4, NFKBIL1, RPS6KA2, HERC1, ADAP1, CCDC90B, TUBG2, BAZ1B, SIRT1, DAZ2, WBP2, RND3, CRLF2, CELSR3, CLTC, TM4SF20, PLGLB2, SEMA5A, HSPB6, GOLPH3L, CHD1,
HTR2A, STEAP1, CYP2C8, SART1, ILK, ARID3B, KCNS1, COL5A3, RAB17, TRPV6, TMEM45A, PRSS23, JADE1, RAB3GAP1, SLC17A2, ATP6V0A1, GCLC, KLRC4-KLRK1, RPGR, METTL25B, PEAK1, ADAR, STON1-GTF2A1L, EMC7, CLN8,
STK10, TMEM184C, OLFM4, SPX, ZNF133, AVL9, CACNG3, PLA2G4C, ARMCX1, RCN1, CXCL6, RIPK2, MOK, ALOXE3, TNFAIP3, ATP6V0B, PLEKHO2, CSRP1, CBARP, CSRNP3, TMEM87A, CLCN7, CYP7B1, PELO, MANBA,
KATNB1, ZSWIM8, NIBAN1, VAMP2, ZFAND3, ARID3A, KIAA0319L, LSR, ZKSCAN5, CHPF2, EBI3, LOC124906748, CCDC40, HAO1, TSGA10, UCN, ZNF506, TNP1, RBCK1, ATG4B, FAM168B, MEF2D, ACBD3, PARD6A, DIXDC1,
GPR19, ADAMTS5, TCHH, OXSR1, F13B, SLC61A1, TP53TG5, TESK1, SPINT2, PBXIP1, EPRS1, ULBP1, CREB3L2, TBX4, STX18, ATP6V0D1, HEXB, DEFB1, ABCF3, VWA5A, LYPLA1-TCEA1, ZNF516, SETD5, TBC1D17, PEX16,
DKKL1, UAP1, ICAM4, SCGB2A2, HSD11B1, BTG1, EFS, BEST1, FAM110D, SYT5, RRAGA, TTC21B, INO80B, RNF39, MFGE8, TMEM184B, ATXN3, ZNF423, MOGS, ADGRG3, PKIG, MPPED1, EFCAB6, CANX, INPP5K

Decreased expression (1000):
C1QBP, POLE2, FABP5, PCNA, CDC20, BZW2, UQCR10, TRAP1, MCM3, DCK, UBE3C, MRPL12, MSMO1, TMEM109, STMN1, RGS2, G3BP1, HSPA8, TMEM50A, GINS2, KIF20A, CRYZ, PSMG1, LDHD, ISOC1,
CCNA2, CDC45, ZDHHC6, HOXA5, RUVBL1, CDK1, TMEM14A, IARS2, MYC, TSEN2, OAT, HDAC2, BAG3, PLK1, DERA, TOP2A, NUP133, TRIP13, TIMM9, SRSF2, EBNA1BP2, PAFAH1B3, RFC3, CYCS, MCMBP,
MCM6, VBP1, DNM1L, CCNB2, PGAM4, MCM4, GTF2A2, SNRNP25, PAXIP1, VRK1, ALDOC, MYBL2, PYGL, OXCT1, SNRPE, KIF11, MCM5, NIPSNAP1, SRSF3, MRTO4, MRPL19, SNRPA, JPT2, MEMO1, SLC25A10,
CHEK1, COX16, RAN, PWP2, CCT5, CPNE3, DHFR, STK25, HMGCS1, ASF1B, PCCB, TRMT5, HSPE1, FASTKD3, AKT1, HADH, ABCE1, PCBD1, PFAS, MRPS7, MYCBP, NUP85, TUBB6, MRPL3, LMNB1,
TCERG1, FAAP100, FEN1, UNG, NME1, CDCA4, RBMX, TMX1, CDK4, SDHB, HMGN2, UCHL5, POLR3K, LSM6, COQ3, MRPS27, MAPKAPK3, CSE1L, SSBP1, PCLAF, RPIA, MRPL16, PRKDC, SUV39H1, RBM12,
HACD3, HMGCR, THOC7, FERMT1, HNRNPR, MCM10, APEX1, MCM7, DTL, PSME3, GYS1, ARHGDIB, FXN, WDR18, AURKB, UBR7, PYDC1, SKIC8, NUP210, SUCLG2, TSPAN6, ZWINT, ELAC2, IL18, LSM3,
SKP1, SUMO4, NDUFB6, ZBTB24, GLO1, PUS7, RRS1, LAGE3, DHRS11, MTHFD1, POLR2K, GTF2H5, ELOVL6, PARP1, FGFBP1, SNRPD2, NELFCD, UQCRC2, HAUS7, MAD2L1, FKBP5, PRPF4, RNPS1, DCTPP1, CCNF,
PLS1, GNAI1, ANP32A, HPRT1, OIP5, XPO1, RRM1, SESN1, CCNC, TLCD3A, COA4, DHX29, NLRP2B, HACD2, SRSF7, ITGB1BP1, GTPBP8, OXA1L, WDR77, MED28, PA2G4, ADRB2, ATP5PF, ADSL, DLGAP5,
NUP205, LBR, CBX1, U2AF2, POP5, ADNP, MDH1, SDHAF3, PYCR3, ATP5PO, BCS1L, UMPS, UXT, SRP9, PAGR1, PAICS, TXNDC9, TMPO, BRCA1, TRA2B, MRPS16, NAT10, MAPK13, TRMT61B, NUP37,
PDSS1, DNMT1, DNPH1, HSD17B10, PPP1R8, SMNDC1, HEATR3, HNRNPM, RYK, IPO4, PNPO, LSM2, KRT14, MED24, TEFM, SUMO2, DUT, POLA2, RFC5, LOC124905557, CA9, ANAPC1, SNRNP40, ABT1, DARS2,
DHX9, NUSAP1, HNRNPA2B1, NME4, RPS6KA4, C2CD5, PUS1, MRPS35, MS4A6A, MRPL46, POLR1A, SOAT2, RMI1, UBP1, ENG, MRPL11, HSPB1, BTBD1, RIOX1, ZNF207, UBE2N, NLE1, TSPYL1, EFEMP1, PRMT5,
GINS1, CLNS1A, ZFYVE21, CDK6, SNRPA1, VDAC1, FUS, POLE3, MAK16, SMIM8, BOP1, CENPM, LCMT2, SLC25A32, AGPAT5, SLIRP, ELAVL1, POLR2F, PSMA3, WDR12, EIF3E, TFDP1, CHAF1B, YWHAQ, ESRP2,
PTCD3, ORC3, SOX15, PDLIM2, CAPN15, COMMD8, QRSL1, MRPL15, AP5M1, PRMT3, SRSF1, HNRNPA0, XRCC6, CDK2, POLD1, BRCC3, CYREN, UBE2C, BIRC5, TAF9B, DEK, CCDC86, CHAF1A, GPD1L, SELENOW,
ITGB3BP, PSMA4, EXOSC2, MRPS2, MSH2, SYPL1, TUBA1B, KIF18B, NIT2, FANCI, AMDHD2, SUCLA2, RBM14-RBM4, PROS1, NOP16, TUBGCP4, TP53, BCCIP, PSMB3, RRP1B, KIF15, LRRC40, XRCC5, AKR7A2, SIGMAR1,
BID, NCAPH, FAT2, NAA10, RBM3, TGFBR2, NIP7, EVL, THEM6, RALGDS, AK2, CS, CENPX, SLBP, TOMM22, KIF14, DPYD, SGCB, PRELID3B, CBX3, CCT7, NUBPL, ZNHIT3, SERBP1, DNAJA1,
HS2ST1, TOMM6, RPS21, GEMIN4, DNAJC9, TARBP1, TRIM14, FDFT1, SPDL1, NOL11, SCGB1D1, TK1, SYNCRIP, MRPL42, LARS2, CHRNA5, CHCHD3, TMEM177, NSDHL, NDUFS3, TCP1, NPM3, PEX3, COMMD10, CCT4,
NUP93, EML4, TADA2A, LAPTM4B, HNRNPF, CBFB, RFC2, PIP4K2B, DBR1, POLR1G, HNRNPA3, PBK, HMGB2, POLD2, STOML2, ACY1, PIK3R4, NDUFB5, TFAM, GPHN, HAUS4, EXOC5, PRR15L, GINS3, CDT1,
UBE2G2, RPL22, NUP160, NUP62, HOXB2, ATP5F1D, IFRD2, CCT6A, HS3ST1, LDAH, DNAJC15, BCL7C, S100A2, RPA3, ABHD14A, SUZ12, CDC7, MGST2, RPL23, NCAPG2, MRPL39, SMARCC1, PRPF19, TTC27, PRMT1,
TMSB10, ACOD1, TIA1, NIPSNAP2, PSRC1, MAPK1IP1L, GRSF1, TFB2M, POLA1, RHOT2, CAPRIN1, ATP5PB, ADISSP, ITGAE, WDR4, ATP5MC1, S100A4, GART, ACLY, PRKX, EIF4E, DMAC2L, NASP, ZNF551, SNX10,
SNRPD3, CHMP6, PSMB8, NDUFB2, RRM2, MRPS17, HOXA7, PRPF31, MFF, CENPA, CENPN, HMOX2, CDCA3, APEH, NFU1, PSMA2, WDR43, TFCP2L1, FBXO3, PAQR4, TOMM34, YWHAB, PPP2R1A, MCM9, ASF1A,
CEP55, S100A8, SMARCD2, ZNF274, NOLC1, SETMAR, SF3B3, SMARCE1, PUF60, TMEM185B, SNRPF, ENTR1, SNRPG, F2R, PGK1, FN3KRP, CCNB1, SRMS, HSP90AB1, CNBP, FZD6, STUB1, TUBA1C, MRPL35, SZRD1,
DHX15, ACSL5, EIF4G1, AGMAT, RPRD1A, MPHOSPH6, RNPEP, PRPF38B, CACYBP, RPL29, LILRA6, CLN6, BACE2, GEMIN2, FLNA, POLR1E, ALDH1A3, CD320, HNRNPK, METTL16, ASTE1, SHMT1, APPL1, ATP5MC3, GTF3C2,
KIF22, TM7SF3, GPN1, UBA3, ANAPC15, VDAC3, NPR2, RRP7A, SLC2A5, ZWILCH, MRPS14, FAM216A, IMPDH2, ALG8, HDHD5, DSCC1, RPL27, ECHDC1, NUBP2, FJX1, ACYP1, P2RY2, CYB5B, ARMC1, INTS14,
CHERP, CCNE2, STAU2, SMIM44, PATZ1, NSMCE4A, JPT1, SNU13, ACTL6A, MARCKSL1, ALG6, SDHD, FLOT2, SCCPDH, NUCKS1, MOB1A, CDC42SE1, HMGB3, CAB39, KDM1A, DNAJB1, MIS18A, CASP8AP2, PTPN13, TSPYL4,
RBL1, NDUFS6, RCAN2, GNG10, PRP4K, RIDA, NAA15, ELP4, ARHGAP15, DKC1, ADAM15, ZNF559-ZNF177, WDR73, CDC6, LSM5, GRHL2, PRC1, RBBP4, PPA2, SUPT16H, PHB1, DONSON, NDUFA8, TTI1, TP53RK,
UBTF, SNX7, INPP5E, CRYBG1, AP1B1, SEH1L, PES1, MCCC2, SLC25A12, ABCC4, TMOD3, IGFBP7, MFNG, ACTG1, BNC1, DOCK2, TIMM13, NEK2, DENR, LRPPRC, PDCD2, PKIA, MTPAP, GPS1, FKBP3,
NOP56, MRS2, TCOF1, EIF3H, NARS2, EMC8, MAB21L1, ERCC6L, CWC25, EXOSC5, MAIP1, ERH, RPL17-C18orf32, PPP2R3C, MLH1, LOC128966570, FCF1, RPS17, ZNF813, PTMA, SAMHD1, LOC128966622, RPL11, PARPBP, FAM20B,
CTNNAL1, CCDC51, POLR2L, CAND1, UCKL1, AURKA, CPSF6, FANCA, ARFGAP2, TAF9, RACGAP1, RNF103-CHMP3, GCSH, ATAD2, TRIM22, TTK, RPL19, HMMR, HNRNPUL1, PPT1, SNRPC, MOCS2, LSM7, MRPL44, DDX54,
IFITM3, SPC25, VANGL1, SLC66A2, S100A14, COA3, MRPL20, IFIT5, CDC23, BCKDK, KAT2A, PNN, SINHCAF, TAF7, SLC37A4, LRIG1, DNA2, AK4, TATDN2, CCT3, MEIS1, XPO6, NAE1, RPL10A, GEMIN6,
ZNF544, ADH5, SCARB1, TAX1BP3, ANP32E, RPS15, HEATR1, TMEM204, RSU1, MCRS1, NHP2, TUBA1A, SPPL2A, TIMM23, TUBGCP5, PTGES3, PDF, PSMG2, SEPTIN8, RANBP1, PADI3, GOT2, MVP, RBBP7, GJB5,
TOMM70, IREB2, DSG2, MED31, EAPP, MAP3K6, U2SURP, ZNF43, PSMD3, MPZL2, HIGD1A, LAS1L, GATD3, INSIG1, TTLL12, CISD1, LIMD1, CSK, ABCD3, TM2D3, PFN2, MSH6, TPX2, BAZ1A, CKAP2,
CINP, FCER1A, MTG1, XPO7, UBE2D1, MRPS30, ACTR10, NDUFB3, UPF1, TRIM32, PALB2, GRPEL1, UBE2K, PBX3, ALDH7A1, SF3A1, NTHL1, PXMP2, RPS10, SS18L2, PLXNA2, PSIP1, GMNN, MTAP, RUVBL2,
EXO1, SUB1, ALDH1B1, RRP15, EPHB2, SCHIP1, GLUL, FKBP1A, HTD2, IRAK1, LIN7C, ZNF528, IPO7, NDUFA7, PHKB, RAB7A, TEDC2, ACSL3, UBAC1, CDC25C, HNRNPD, KCTD12, BRIX1, PPA1, WDR3,
FBL, GFRA3, COX5A, FASN, TDP1, ENOPH1, SLC25A5, RPS5, SRRM1, CAPZA2, LSM12, NPEPPS, SLC19A1, HMGB1, TUSC3, RPL7A, ORC6, HGH1, HSPA1A, FOXRED2, DUSP11, NCS1, EWSR1, ESD, SERPINE1,
CCDC6, KATNBL1, RPL30, MRPL58, NUDT1, URB2, CARMIL1, CALM2, TWSG1, GALNT11, ARPP19, CSTF1, RPS4X, METTL8, CRLF3, SDHC, SLC2A9, RPL36A, E2F5, IMMT, PRKCD, POLR2H, NYNRIN, PITRM1, PER3,
PMPCA, CCT2, SRSF9, MARCKS, PPP1CC, ACACA, MED21, NME2, SLC29A2, PAX6, ATP11A, TIMCC, BUB3, CD33, ELP5, FGL2, SELENOT, CCT8, SYK, TELO2, DSN1, LCP2, RPS24, TUBB, MRPL40,
CLCN2, RBM23, SHROOM2, SLC5A6, ZNF586, FIRRM, DET1, UTP20, POMK, GMPR2, ST13, TMEM168, CALM3, LYPLA1, POLK, RTCB, RXYLT1, DLST, PPP4R1, IMPDH1, ATP5F1B, MTREX, COX7C, PDHB, KANSL1,
OSGEPL1, SOCS5, GTPBP3, PCDHB11, FRS2, CAPZA1, FARS2, RPL26L1, ZFP30, EIF2S1, RPS2, PCDHB12, TYRP1, VIL1, TACC3, SMYD5, CSTF2, PPP1R14B, F3, DDX1, PCBP4, CALD1, TMLHE, LAMB1, EXOSC8,
SNRPB, YARS2, NEK4, PIGF, NDFIP1, MDFIC, NOP14, MAB21L2, ARHGDIA, DCTD, ANOS1, EHMT1, UQCRB, NUDT3, GGA3, NEIL3, DDX28, RPS12, THAP12, CETN2, TRIM28, TUBB4B, IDH3A, CDC123, RPS29,
ATP5F1A, HDAC3, REV1, PRRG4, COX11, PDCD5, CTCF, MEX3D, DTYMK, INTS9, LILRA2, WDHD1, MLST8, TMEM33, SUMF2, CLASP2, GMFB, HAT1, INCENP, METRN, KRTAP5-2, RPL9, QTRT2, TMEM14B, PSMD1

Gene list: CRCGN017_MCF10A.WT.HP_24H:G11
hexachlorophene 33.66 um perturbation at 24 h in MCF10A.WT.HP (Carcinogenome)
